# Bx795 Tbk1 Pegfp-N1 Plasmid GSE144913 3

Organism: Mus musculus
Source: Enrichr library RNAseq Automatic GEO Signatures Mouse
Set type: genes differentially expressed between conditions of a GEO RNA-seq study

Up-regulated or higher (250):
4931414P19Rik, 4931440P22Rik, 9930111J21Rik2, Agrn, Akap13, Alx3, Amd2, Amh, Angel1, Ankrd24, Ap3m2, Apbb2, Arhgap25, Arl6ip1, Bbc3, Bhlhe41, Bora, C1ra, Capn12, Capn6, Ccl2, Ccl7, Cd274, Cd40, Cep55,
Chrnb2, Churc1, Cilk1, Clcn1, Cnnm2, Coa3, Cxcl1, Cxcl2, Cyp26c1, Cyyr1, Ddb2, Ddr1, Dennd6b, Dhrs3, Dnajb4, Dqx1, Dtnbp1, Dtx3l, Dus2, Dusp15, Eda2r, Egr1, Elmo1, Erap1, Faah,
Fam107b, Fam171b, Fbln5, Fbxl2, Fbxl3, Fndc7, Foxs1, Ftl1-ps1, Fyco1, Gadd45b, Gadd45g, Galnt17, Gbp2, Gbp2b, Gdf15, Glod4, Gm10052, Gm10240, Gm13285, Gm13370, Gm13653, Gm29666, Gm45105, Gm5981, Gm6430,
Gm8520, Gmeb2, Gnaz, Got1, Gpr157, Gpr4, Grn, Gypc, H1f2, H2-Q7, H2-T22, H2-T23, H2ac25, Hexd, Hhipl2, Hnrnpa0, Hp1bp3, Htatip2, Ifitm3, Ifnz, Il15ra, Il4i1, Il6, Insig1, Irf1,
Irf2bp2, Irf5, Isg20, Bri3, Jdp2, Klf7, Kpna2rt, Lgals3bp, Lnx2, Lrrd1, Ly6e, Mapre2, Megf11, Meis1, Mfsd12, Mgme1, Mpv17l, Mrpl4, Mtus1, Nmi, Naprt, Neurl3, Nfe2l1, Nfil3, Nfkb1,
Nfkbia, Niban1, Nim1k, Nle1, Nod2, Nr1d2, Sf1, Nupr1, Oas1c, Ogfr, Olr1, Opcml, Osr2, Otulinl, P2ry6, Pacsin3, Parp10, Parp9, Pcdhga8, Pik3ip1, Pik3r5, Pim1, Pkig, Plcd4, Plekhn1,
Plin2, Plk2, Plscr1, Pnpla7, Ppp1r3f, Prdm9, Prnd, Psd, Psmb8, Psmb9, Psme1, Psme2, Psrc1, Ptgr3, Ptk2b, Pygm, Rabl3, Rad54b, Rasa4, Rbm43, Rbms2, Relb, Repin1, Rhbdf2, Rhof,
Rassf4, Ripk2, Rnaset2a, Rnd2, Rnf151, Rraga, Rsad1, Rtkn, Selenow, Setd4, Aig1, Sf3a2, Sh3kbp1, Shisa5, Slc10a6, Slc25a1, Slc38a1, Slfn2, Slfn5, Slpi, Smad3, Soat2, Sox9, Sqstm1, Stat1,
Stat2, Sulf2, Taf6l, Taok3, Tap1, Tap2, Tapbp, Tatdn2, Tbc1d31, Tcirg1, Teddm1b, Thbs2, Tlr2, Tmem106a, Tmem140, Tmem230, Tnfaip3, Tnfrsf1b, Tnfsf10, Tnk2, Tpcn2, Trarg1, Trex1, Trim12c, Trim26,
Trim47, Trim56, Trp53, Trp53rkb, Tsga10, Tshz1, Tubb6, Twnk, Uba7, Ube2l6, Ube4b, Unc13d, Unc93b1, Vat1, Vegfd, Vgll3, Vwce, Wrap53, Zbed3, Zbtb21, Zc3h6, Zfp619, Zfp775, Zmat3, Znrf1

Down-regulated or lower (250):
Gm42791, Crispld2, Smurf2, Bmpr1a, Nr2c2, Cfap69, Nras, Dennd2b, Antxr2, Peak1, Man1a2, Il4ra, Dync2i1, Dmtf1, Yes1, Psd3, Csgalnact1, Ampd3, Nf1, Dcbld2, Gemin4, Slc25a30, Cbl, Wwc1, Dlg4,
Hook3, Gm15784, Epha2, Snx9, Sin3a, Foxc2, Tada1, Cd53, Cep135, Trabd, Lrp6, Rps6ka3, St6gal1, Slc5a3, Map1a, Lmo7, Myo9a, Erc1, 6430548M08Rik, Apc, Zbed6, Alcam, Wdr44, Adam9, Pagr1a,
Nmt2, Oit3, Atp11b, Scg5, 9930012K11Rik, Tfb2m, Syne3, Mbnl3, Usp32, Trib2, Sema5a, Wdfy2, Ctxnd1, Ldlrap1, Midn, GM28048, Sned1, Slc6a6, Itga3, Spred1, Tmtc3, Sertad1, Gask1b, Gprc5a, Phtf2,
Acot11, Strn, Plekhb2, Fam111a, Stk10, Plec, Tnfrsf12a, Pid1, Ssx2ip, Dock4, Capn7, Edem3, Aqp1, Wwp1, Gm14403, Bptf, Zfp697, Bmpr2, Sec11c, Sertad2, Fhl3, Gm17509, Cnksr3, Dnajc3, Mmgt1,
Tmem50b, Gm6136, Etv1, Zmym5, Tm9sf3, Fmnl3, Zfp820, Atp8b2, S1pr3, Hspa13, F2r, Msln, Socs5, Amotl2, Bace1, Tspan2, Sms-ps, Atf6, Adgre5, Cdk2, mt-Nd5, Sel1l, Slc30a4, Cav2, Lfng,
Stn1, Ptpn3, Shb, Pygo2, Frmd6, Qrfp, Ski, Cpd, Pak1, Rpl36a-ps2, Ero1b, Csgalnact2, Gm20472, Wwc2, Dhrs9, Casp8, Gcnt4, Ccdc9b, Rpl23a-ps3, Osbpl5, Osmr, Il1rap, Edem1, Snapc3, Zfp955b,
Lgr6, Esyt2, Dpy19l1, Prx, Ankrd1, Ttc39b, Atp11c, Pank3, Sntb2, Klra2, Gnpat, Ppp1ccb, Spp1, E2f2, Zfp608, Rock2, Mrgpre, Suox, Akap17b, Ywhaq-ps3, Gm2004, Met, Cert1, Atp13a3, Apaf1,
Gm10163, Tlr4, Ndst1, Mrip-ps, Helb, Cep250, Ppihl, Steap2, Dnajc10, Mtmr4, Slc26a2, Itgav, Gm14176, Ier3, Gcnt2, Ro60, Ppme1, Gfod1, Abca1, Ncapd3, Gm10259, Egln3, Id1, Polr3g, Tns3,
Sh3bp5, Errfi1, Pcsk7, Nopchap1, Gm9761, Mlec, Zbtb1, Clca3a1, Setx, Adam10, Igf2bp1, Slc25a24, Spcs3, Nucb2, Cfap43, Usp34, Ptpn9, Slc4a8, Tfcp2l1, Ssr3, Gm12791, Loxl4, Spred3, Rasa2, Trim33,
Nuak2, Ppp1r18, Clock, Zfp52, BC106179, Adm, GM10040, Krt80, Fgf11, Ston1, Lpp, Nuak1, Bdnf, Deptor, Tgm1, Slc38a2, Efna3, Adam19, Arhgef28, Glrx, Sec63, Aox1, Tbc1d14, Epc2, Sgms1

Study: GSE144913
